Silenced gene: RNASE4
Species: Homo sapiens
Database: CM4AI KOLF21J CRISPRi Gene Perturbation Atlas, Harmonizome

Up-regulated genes (244):
SMIM31, NIF3L1, RAD23A, SERPINA5, GFRA3, SLC5A11, IQCJ, LRRC72, ZC2HC1B, ZNF568, SLC44A1, ADRB3, ARL10, ERFE, SDSL, FARP1, DRAM2, UBXN10, PTCRA, TXNDC8, SLC36A2, BTLA, GFAP, LRMDA, BMP5,
ADGRF1, NRP1, SPRYD7, FADS6, ABCA4, CSNK2A3, LOC124903317, LAMP5, ROBO1, TTC28, GABRA4, ZNF454, GPR176, AMHR2, SPARCL1, SASH3, LYPD5, KRTAP10-7, C12orf60, KCNN4, CCDC42, TMPRSS6, MYOM3, CALR3, RBM10,
ZNF774, F7, C1orf202, ENDOG, TBXA2R, AMER2, TRAF6, PDZD4, TDRD15, GPR50, SHOX, ELAVL4, ZNF396, FGF20, RNF43, FBXO47, SLC12A3, PRODH2, SH3TC2, ALOX15B, CD34, EBF3, C1QL2, MUC5AC, PTF1A,
SLC30A4, CYP21A2, PAGE4, CLIC5, EYA1, GSTA1, HMX3, PMP2, STIL, TBX15, GLT1D1, MSI2, LGSN, CASQ1, EBF4, PIK3C2G, NAPSA, ZNF726, EMC7, KDM8, IL23R, LOC122526780, ITIH2, CIMIP3, ARHGEF17,
GLYATL1B, SYN3, RAD21L1, FAT3, TNFRSF13B, GGTA1, RTP1, CASP4, SBF2, LRRC73, OIT3, GALNT5, CLEC19A, SPATA31H1, MAGEB1, SHISA7, SAMD7, FABP12, CORO7, MLIP, TENM1, CPA6, LRRC2, ABCG5, CREBBP,
C1QTNF9B, GGA2, MLC1, CBLN3, ZNF182, GPR37L1, ANKRD6, CFAP46, CXCR2, ADAD2, DMRT3, GJD2, ZNRF3, BPIFC, SPHK1, TCERG1L, RFPL3, SIRPG, TRAPPC3L, SLC30A8, E2F8, NPBWR1, SAMSN1, P4HA3, TMEM265,
TMEM31, PLAAT4, S100A14, SCNN1G, DYNAP, SLC16A13, ZNF208, CPHXL, DCST1, SPOCD1, YAP1, CDHR5, CNGA4, TFG, OR1L8, CXorf58, MT1M, CLIP2, FAM228A, ORM1, BTNL9, C2orf15, UBE2K, BTNL2, OR2AT4,
FOXP3, EHF, SMAD3, HAMP, YPEL4, TMEM225B, PLA2G10, GPT, HAO2, CFAP45, ZNF75A, PNPLA8, SPACA9, STOML3, GBP6, MX2, AKR1B15, CAPN14, ZNHIT2, ULBP1, AAAS, RORC, HES2, APOBEC4, LEP,
TMEM145, KCNK7, EIF2S1, NUP160, P2RX6, NLRC3, KANSL1, FMOD, MMRN1, ANKRD45, DHRS9, TCN1, HNF1A, CLN6, SLC2A7, PPIAL4C, PAPPA, CIROZ, SOX14, CHPF, C2orf66, SLC22A5, FOXP2, H3C13, RUNX3,
KIAA1755, CDC20B, RERG, OSGIN1, HPGDS, OXER1, PTPRD, SLC38A3, SNX30, MR1, AMBP, EBF2, CXCL13, NUDT18, PTTG2, MS4A13, TGM2, IRF2BP1, SLC37A2
